Gene set: PRKX knockdown 96h HT29
Species: Homo sapiens
Database: Enrichr library L1000 Kinase and GPCR Perturbations
Set type: genes differentially expressed after knockdown, knockout, mutation or overexpression of the named gene
Resource: https://clue.io/

Up-regulated or higher (300):
SMAD1, MRPL19, BIRC7, HSPBP1, FECH, ENTPD2, OSER1, MRPL58, TMPO, PRORP, ACIN1, PPP3CA, PGLYRP1, RHOD, TBX6, FKRP, FJX1, TAP2, TMT1A, ZNF767P, DYRK2, FLNB, ARFGEF2, TTC12, TRAF3IP3,
MTERF1, SLC30A10, LRRC31, VPS16, POFUT2, GIPR, FAM163A, BORCS8, RGSL1, ECH1, MECOM, NECAB3, NRBP1, DPF3, EXOG, ZSWIM1, EXOSC2, GPR37, SIRAL2, NABP1, ZNF287, ASB4, LOC100287483, ANGPT1, ANP32A-IT1,
ZFR2, CCDC106, SPAG8, CEMP1, PNO1, ZNHIT1, PLA2G1B, MIP, TPRA1, HMGCS1, TRMU, ADAM18, TPSG1, ABCB4, LGI1, CD69, RIOK2, GIN1, FOXD2, REPS2, GATAD1, KANSL2, ABCD4, SARS2, ZBTB17,
RRAD, SCFD1, NPC1, IFIT1, KIR2DL2, KLHL28, FAN1, PSMB10, XCL1, ZNF710, GCAT, PUS7, FGF12, CPSF4, HES2, ZKSCAN1, NDUFS6, SIPA1L3, FAM50B, PITPNC1, LHX1, ZIC4, TNFRSF10C, KRT75, MAP3K14,
GSTCD, CNTN1, RAD52, KLRK1, STAT1, CPA2, SCGB1A1, ARF6, PCID2, ORC5, CEBPG, CAPN11, IK, HTR7, SEC14L4, IGLV4-60, ZNF268, AKAP3, HCG4B, SERPINB8, LETM1, INPP4A, MRPL9, UTRN, FCN2,
VAPA, DDX49, LRRC49, TRIM17, ALKBH1, ROS1, RCC1, ELL, AGA, PCDHGA8, KAT8, CD244, PXN, GPER1, ERH, MANBA, FGF22, SNRNP40, RNPS1, NOCT, FNDC8, F2RL1, PPARGC1A, POLL, DGCR11,
NAGLU, SCN1A, SLC9A7, PSCA, TRPC2, HSPA4L, RTEL1, PRKN, MTHFD2, MAPK8IP1, RAP1GAP, VRK3, PLSCR2, CXCL9, LOC100131510, RNASEH1, WDR77, BIN3-IT1, CHRNA6, MATN1, NKX3-2, NFATC3, EXTL2, GSTZ1, PPDPF,
PSMA3, NOP14-AS1, ADAP2, SSX1, PLAAT2, PPP2R2B, RHEB, TESK2, PRKG2, GUK1, PIAS1, MPL, CENPU, LSM14B, RIOK3, FHL5, PDCD5, MAGEA5P, ACSL6, MAX, ARNT, KCND1, TFDP2, PRKAG2, SNRNP35,
FRMD8, FBXO46, SNED1, ZNF787, RYK, GPR6, FDXR, NKX6-1, MAK, JAK1, CIRBP, REG1CP, LIMK1, DMXL1, MSH4, FETUB, C1orf116, BRF1, COMMD9, FOXRED2, ATP5F1B, SLC30A4, DNAAF8, NEDD4L, CCT8L2,
HLA-DOB, GAR1, S1PR5, IRX4, ELL2, CDKL2, CTRB2, JAG1, PEX16, EDNRA, MRPL41, SIGMAR1, CYTH3, TNS1, DEFB126, AMELY, TOP3A, TSBP1, SIX5, ZBTB43, CFAP74, MIR600HG, DEF8, MYO5A, MCPH1,
NENF, FKBP8, NFIX, ZNF277, SCIN, SGPL1, PHAF1, TRIOBP, KIAA0509, CA5A, AGFG2, CFAP70, MTERF4, DGKG, ERLIN2, ZZZ3, SCAND2P, KCNH2, HIC1, CENPM, HIF3A, APOBEC3F, CCS, BRCA1, WFDC2,
EIF2B3, CSTF2, USP22, PRKY, IQSEC3, MTREX, UBTD1, SSTR1, PDCD11, MED12, ZNF292, MAP3K11, RNF17, CYP4F2, IFNA1, COL19A1, LYPLA2, SIGLEC9, LOC399904, HPSE2, P2RX3, CPSF1, EGOT, MAL, RBMXL2

Down-regulated or lower (300):
ABHD18 ABI2 ABO ACAP2 ACTB ACTL7A ACTR1B ACYP1 ADGRG6 ADIPOR2 ADPRH AHI1 AIP AKAP13 ANKRD1 ANKS1B ARHGEF28 ARID5A ATP1B4 ATP5MG ATRX BAG3 BCL2 BEGAIN BORA
BRD7P3 BTBD18 BTD BUB1 C9 CABP5 CALM2 CALU CBLN1 CCAR2 CCNI CCR8 CD3G CD59 CDC25C CDKN2C CENPC CENPO CERT1 CFAP410 CFL1 CHMP1B CMAS CORO7 COX5A
CRY2 CRYGB CSNK1G1 CST8 CSTF2T CUL2 CUL4B CYB561 CYP2B6 DBI DCTN4 DCUN1D4 DEFA5 DGCR6L DGKI DHRS12 DHX9 DIAPH2-AS1 DIS3 DKFZP434C153 DKK2 DMD DRICH1 E2F8 EIF2B5
ELOA2 EPM2A ESR1 FAM124B FAM168A FAM174C FAM20B FBXO9 FEM1B FGF20 FIP1L1 FLJ11710 FN3K FOXD3 FZR1 GABARAPL3 GABRG3 GAD2 GAPDH GFOD1 GLI1 GLP2R GNAS GPR107 GPR176
GRIK1 GRIN2D GRK5 GRN GTF3C5 H2BC13 H2BC4 H4C6 HIRIP3 HIVEP1 HMGN2 HNRNPA0 IDS IFNA21 IL23A IL5 ITGA9 ITGB4 JMJD6 JPH2 JUN KCNC2 KCNJ13 KDM5D KIR3DX1
KLHL20 KMT2D KRT36 KRT85 KSR1 LBX1 LECT2 LLPH LMF1 LOC145678 LOC282997 LOC440792 LOC729799 LPA LRIF1 LRP8 LY9 MAGEB1 MAGEB3 MAP7D3 MAPK13 MAPK1IP1L MAPK6 MED17 MED27
MED4 MEP1B MEX3C MFAP1 MIA2 MLX MMP16 MMRN1 MORF4L2 MSX2 MUC8 MYL12B MYO16 NBN NDUFAF5 NDUFB2 NDUFB7 NECTIN3 NFKB1 NPAT NPHP4 NR1I3 NRAS NSDHL NTN3
NUDT9 NUP50 OCRL OPCML OR3A2 OS9 P2RY6 PABPC3 PCDH7 PCDHB12 PCYT1B PDAP1 PDCD1 PEX14 PFKFB3 PFN1 PIH1D1 PIN1P1 PIN4 PJA1 PLA2G3 PLCB1 PLPP3 PLPPR4 PNPLA3
PODXL2 PPP1R3A PPP6R1 PPY2P PRDM13 PRDM2 PSMA2 PTPN1 PTPRA PTPRG PTTG2 PYHIN1 RAB7A RANBP2 RASA3 RAX RGS11 RGS6 RNF113A RNFT1 RPL10A RPL13 RPL32 RPL34 RPL7A
RPS10 RPS13 RPS19 RPS20 RPS23 RPS24 RPS28 RPS3 RPS4X RREB1 RRN3P1 RSU1 RUNX2 S1PR2 SARAF SELENOT SEZ6L2 SIGLEC15 SLC19A4P SLC27A5 SLC47A1 SLC5A5 SLFN12 SMIM14 SMPDL3B
SNRPG SNTB2 SPATA6L SRD5A3 SSTR5 ST8SIA3 STEEP1 SUCO SUMO1 SUPT3H TBX3 TESMIN TEX261 THOC2 TM2D3 TMCO1 TMEM183A TNFRSF9 TNFSF11 TNIP1 TNS2 TPMT TRA2B TRAPPC6A TRIM48
TTN TTTY14 TUT1 UBE2A UBXN4 UGDH USP12 USP33 USP39 VPS13C WAC WASHC3 WNT8B YME1L1 ZBTB10 ZC4H2 ZCWPW1 ZNF142 ZNF174 ZNF184 ZNF205 ZNHIT3 ZSCAN16 ZSCAN2 ZSWIM8
